# Efficient Precise Snap-Tagged Adars GSE112787 2

Organism: Homo sapiens
Source: Enrichr library RNAseq Automatic GEO Signatures Human
Set type: genes differentially expressed between conditions of a GEO RNA-seq study

Up-regulated or higher (250):
LTA4H, SARAF, STAB1, SPOCK1, VPS37A, C16orf89, TCTN1, MLF1, SRD5A3, INTS10, MEST, SOX7, METTL9, ASNS, PINX1, MMUT, ZNF20, SMIM11, PRXL2A, ABRACL, MFAP2, EID1, PPIC, UBL5, SMIM19,
FZD3, ALDH6A1, MAL2, LSM1, SULT1A4, PACC1, BAG4, GINS4, NSD3, FRG1, CSPG4P5, CUX2, CCND1, MRAS, SSTR1, CKAP4, CD2BP2, ARLN, NSFP1, RPL24, BFAR, RPL21, TDRP, CCDC25, SPIDR,
SYNJ2BP-COX16, HTR1DP1, SEPHS2, ARPC3, SLC7A2, HOGA1, JPT2, DYNLT2B, CHSY3, FAM20C, VAMP3, BMP6, PRH1, PDCD6, ERLIN2, ELMOD2, GRIK3, CD9, SCML1, HINT1, CTSB, PBK, PTGR1, CACNA1H, HGSNAT,
RP11-231C18.3, ALDH1L2, ACVR2B, NSMCE1, PPP2R2C, IL12RB2, SH2D4A, B4GALT4, RPS29, TNFRSF21, POLB, PTPRZ1, LONRF1, POLR3D, VDAC3, RP3-461F17.3, RP11-729L2.2, ADAM9, CD24, NME1-NME2, ISY1-RAB43, RHNO1, SEM1, NDUFA1, HNMT,
ZNF677, SKAP1, ELP3, CHPT1, PSAT1, RP11-313J2.1, ELOVL2, PPP3CC, SOX8, TRIP13, FSTL1, CDCP1, RP11-408P14.1, TUSC3, CMBL, SEL1L3, TOM1L1, RYR2, SVIP, CDC5L, SERPINB6, KCTD9, ERC1, CALU, RPS25,
LSM3, SIAE, SHISAL2B, PROM1, RP11-641D5.1, RP11-281O15.7, HABP4, GPR160, SNX7, AGPAT5, CAPG, TEX15, EARS2, SLC16A9, PCK2, NPM1P26, ZNF257, HAGH, TFPI2, APOD, RAB43P1, BOLA1, NPIPP1, TRIM10, MAGOHB,
MAGOH, HRH3, GPN3, POGLUT3, CD2AP, SUB1, TM7SF3, ANP32B, ZNF354C, GSR, IFT38, TSPAN2, SLC2A3, NUDT2, ZNF25, SNRPD1, TOMM7, ETV5, UBE2V2, HMGA2, CPS1, RPS2P55, TBCA, POLR3G, NEFL,
FTL, LYRM1, LEPROTL1, EXTL3, PSIP1, ATP5PF, RP11-548K23.11, SFRP1, RP11-345J4.5, FBXO25, CCSER1, BTG3, BACE2, DNAJA3, GOLGA7, SUCLG2, RP11-673C5.1, VPS35L, SPON1, CSRP1, VEGFA, HNRNPA1, GGACT, FABP5P7, MEA1,
HNRNPA2B1, AC005943.2, SDHAF4, RPL36, TRIM15, RCN1, FAR2, ACSL4, NPM1, ACADM, FAM107B, FDFT1, VDAC1, TC2N, MTHFD2, CPVL, FAAH2, CEP20, RPL12, ZNF320, NCAN, CTD-2331H12.8, PLIN2, ZDHHC2, PCDH19,
BCHE, MXI1, ASAH2B, OGFRL1, DUSP4, SUPT3H, GTF2E2, SELENOP, RPS2P5, UQCRC2, SNRPF, BOLA2B, MAK16, GPM6B, FRG2, CD99, RPL12P28, COX17, STMP1, ZNF738, CH507-9B2.3, SDC2, LDHB, GIPC3, RMI2

Down-regulated or lower (250):
ABCA7, ABHD4, AC006011.4, AC009950.1, AC093838.4, ACAP3, ADAMTS13, AKAP8L, AL513122.1, AL589743.1, ALG1L1P, AMH, AMN, ANAPC2, ANKRD30BL, AP1G2, AP5Z1, APBB3, ARC, ARFGAP1, ARHGDIA, ARVCF, ASIC3, ATP1A2, ATP5MC1P4,
BCAR1, BEST2, BRAFP1, BRME1, BTBD9, CACNA1A, CACNA1S, CAPN10, CARMIL2, CCDC57, CCER2, CDC25B, CDK10, CDK3, CDT1, CEACAM19, CEACAM5, CEBPE, CELSR3, CENPT, CFAP410, CHRDL1, CICP14, CITED2, CLDN15,
CNTROB, COL6A3, CORO6, CPSF1, CRABP1, CROCC, CROCCP2, CRTC2, CTC-260F20.3, CTD-2135J3.4, CTD-3092A11.3, CTSLP2, CXCR5, CYP2E1, DBF4B, DENND4B, DMAP1, DMRTA1, DNAH17, DND1, DPP7, DUSP5P1, EDC4, EDNRB, EFNA1,
ENO3, EPHA5, FAM157A, FAM193B, FAM229A, FASTK, FOXG1, FOXJ1, FREM1, FRMD8, GALNS, GALR2, GALT, GP1BB, GSTT1, GTF2IP20, H2BC19P, H4C14, H4C8, HAUS5, HDAC10, HELZ2, HGS, HNRNPA1P59, HOXD9,
HSF4, IDUA, IFI16, IFI30, IL16, INPP5J, INTS1, IPO13, ISL1, ISL2, ISYNA1, JMJD7-PLA2G4B, JUN, JUP, KCND1, KIF18B, KIF2C, KIF5A, KLHDC4, KLHL17, LDHAP2, LIME1, LMNA, LRP5L, LSAMP,
LY6G5C, LYPD1, MAN2C1, MAP1A, MAP1S, MAPK8IP3, MC1R, MED24, MIB2, MIGA2, MKX, MNMIP1, MROH1, MT-CO2, MT-ND1, MT-ND2, MT1F, MTHFD2P1, MTND2P28, MTRNR2L12, NAGS, NAPRT, NFATC4, NOS3, OSGIN1,
P2RY11, PARP10, PC, PCSK4, PELP1, PI4KAP1, PI4KAP2, PIDD1, PIEZO1, PIEZO2, PILRB, PITPNM1, POLG, POU4F1, PPM1N, PPP1R16A, PPT2-EGFL8, PROM2, PTCH2, PTCHD1, PTPRN, RAB33A, RAB3C, RAB43, RARA,
RASA4B, RECQL4, REXO1L1P, RFNG, RHPN1, RNF166, RP1-130H16.18, RP11-109N23.6, RP11-295K3.1, RP11-298I3.5, RP11-426L16.10, RP11-497H16.7, RP11-512M8.5, RP11-514P8.6, RP11-603J24.9, RP11-656G20.1, RP5-1187M17.10, RPRM, RTEL1-TNFRSF6B, SCNN1D, SELENOO, SEZ6, SFXN3, SGSM2, SIPA1,
SLC22A1, SLC22A17, SLC25A29, SLC4A2, SLC75A1, SLITRK5, SNAP25, SNAPC4, SPATA20, SPEG, SPG7, SPRN, STIMATE-MUSTN1, STX16-NPEPL1, STX1A, STXBP2, TAF1C, TAL1, TAS1R1, TCIRG1, TEPSIN, TMEM259, TNC, TONSL, TOP3B,
TROAP, TSPAN7, TTN, UAP1L1, UBXN11, UNC45A, VEGFC, VPS9D1, WASH3P, WASH5P, WDR62, WDR81, WFIKKN1, WNK4, ZC3H3, ZDHHC1, ZDHHC8, ZFTRAF1, ZGPAT, ZNF219, ZNF22, ZNF276, ZNF335, ZNF653, ZSWIM8

Study: GSE112787
